Differentially Expressed Insoluble Proteins In Cerebellum Of 8 Wk R6/2 Mice PXD004973
Homo sapiens, Enrichr library HDSigDB Human 2021

Set type: gene signatures collected for Huntington's disease research
Resource: https://www.hdinhd.org/

Genes (14):
- PSMC6 (proteasome 26S subunit, ATPase 6)
- SPEN (spen family transcriptional repressor)
- PACSIN3 (protein kinase C and casein kinase substrate in neurons 3)
- ICE1 (interactor of little elongation complex ELL subunit 1)
- JADE2 (jade family PHD finger 2)
- PCCA (propionyl-CoA carboxylase subunit alpha)
- THEM6 (thioesterase superfamily member 6)
- CDK19 (cyclin dependent kinase 19)
- RGS8 (regulator of G protein signaling 8)
- IGHM (immunoglobulin heavy constant mu)
- CDK8 (cyclin dependent kinase 8)
- B3GALT6 (beta-1,3-galactosyltransferase 6)
- PIGU (phosphatidylinositol glycan anchor biosynthesis class U)
- SUMO1 (small ubiquitin like modifier 1)
